Organism: Homo sapiens
Source: Enrichr library LINCS L1000 Chem Pert
Set type: genes differentially expressed after treatment with a drug or compound
Resource: https://clue.io/

Up-regulated or higher (69):
EP300, SYNGR3, CACNB2, DICER1, HHLA1, FOSL1, ANK1, HUS1, DTL, NRF1, RPAP1, CPOX, ADCYAP1, ELK4, PMAIP1, LONP2, MELK, GTF2E2, BDH2, MARCKS, CCP110, CCND1, CASKIN2, TMEM80, BMP3,
NTRK2, PRNP, FERMT2, ADRA1A, PHGDH, KDR, IGHM, HSPH1, PTK2B, BNC2, SMC1A, COPZ1, POLG2, TDRD3, IL12A, ARAP2, ANKRD12, DDX31, MIIP, BTF3P11, CLN3, PTPRC, ADSL, CCL25, NFKBIB,
TCP11L1, CGGBP1, DPM2, APOE, TBC1D1, LEPR, LOXL2, DSP, NR0B1, LOC220594, CFH, CD81, AASS, NR0B2, RAB2A, RFX1, UBAP2L, NEU2, FOXC2

Down-regulated or lower (35):
CYP1A1, ACTR5, MBNL1, GPRASP3, CALM1, IARS2, PRKACA, CDC25B, CEACAM5, CACYBP, CAPRIN1, PPIG, CCL18, ATXN7L1, NET1, ARHGAP35, KIFBP, RAB27A, CPSF7, AMACR, CABP1, DHX29, CAPNS1, IFNA2, AGRN,
CSPG4, CYP2A7, CYP2A6, DYNC2LI1, ABCA2, DENR, CGREF1, CPNE6, ANKRD26, BEND5

Gene list: CPC018 NPC 24H-bay 11-7821-10.0
